# MAPK14 knockdown 96h HCC515

Organism: Homo sapiens
Source: Enrichr library L1000 Kinase and GPCR Perturbations
Set type: genes differentially expressed after knockdown, knockout, mutation or overexpression of the named gene
Resource: https://clue.io/

Up-regulated or higher (300):
AANAT, AASS, ABCA6, ACTL7A, ADAM18, ADRA1A, AGBL3, AGGF1, AGRP, AIPL1, AKAP3, AKAP5, ALPP, ANKRD53, AP1G2, APEX1, API5, AQP2, ASCL1, ATG10, ATP10A, ATP2B3, ATXN7L3B, B3GALT1, B4GALT7,
BAIAP2L2, BANF1, BCAM, BEST1, BMP3, BMP5, CABYR, CACNA2D1, CACNA2D3, CATSPERG, CBLB, CCDC30, CCDC81, CCN5, CD22, CDH6, CDHR5, CDK5R1, CFLAR, CLCN2, CLDN15, COBLL1, CORO7, CPA4, CPLANE1,
CPSF1, CRIP1, CRYBB1, CRYGA, CST8, CTDSPL, CYP2U1, CYRIB, DDHD2, DENND6B, DGKE, DIAPH3, DLGAP4, DLX4, DMP1, DNAH17, DNAJC28, DOCK5, DTNA, EBLN2, ECSIT, EIF3H, EIF3K, ELSPBP1, EPCIP,
ERG28, EVI5, EVPL, FARS2, FBXL8, FBXW10B, FGF8, FLJ13224, FOXB1, FPR1, FUT6, GABRR1, GAPDHS, GIT1, GLP2R, GM2A, GNAI3, GPATCH2L, GPC1, GPR25, GPR4, GPR75, GRIN2A, GRK1, GRK3,
GRM2, H1-3, HACD1, HCG4B, HES2, HMGCS1, HNRNPUL1, IDUA, IFT20, IFT22, IFT70A, IL1A, IL20RA, INSL6, IQCC, ITGAL, ITGAX, KCNK15, KIF26B, KLHL24, KMT2D, KNL1, KRTAP1-3, LGALS13, LILRA1,
LILRA2, LILRB2, LILRP2, LOC441204, LSS, LY6G6D, LZTS1, MACIR, MAD1L1, MAFG, MAGEB3, MAL, MAP1S, MAP3K7, MARCHF5, MCC, MDN1, MGC2752, MINDY2, MIP, MIR622, MLLT10, MMP16, MMP3, MOGS,
MPP3, MRPL22, MSH4, MYH14, MYO15B, MYO7A, MZF1, NANS, NAT9, NBEAL2, NCR2, NDRG3, NDST1, NFU1, NOCT, NOS3, NPFF, NPY2R, NPY4R, NR2C1, OLA1, OMD, OPRM1, OR2H1, OR7A5,
OR7E19P, OSBPL7, PADI3, PAK1, PARP2, PCDHA3, PCDHB17P, PCDHB3, PCYT2, PDE5A, PDIA5, PDPR, PDX1, PEF1, PGK1, PHAF1, PI15, PIH1D1, PLA2R1, PML, PMS2P4, PMS2P5, PNPLA3, POU3F3, PPARG,
PPIAL4A, PRCC, PRDM16, PRDM9, PRKACG, PRSS23, PSMC5, PVT1, QPCTL, QTGAL, RAB9BP1, RASSF8, RBFOX1, RBMS2, RFXAP, RGS12, RGS14, RIGI, RLBP1, RNASEH1, ROS1, RPGRIP1, RPL37, RPL4, RPLP0,
RPS6, RRBP1, RUNX2, RUVBL1, SART1, SCARB1, SEMA3G, SEPTIN11, SF3B2, SLC12A4, SLC16A2, SLC19A1, SLC28A1, SMG6, SOCS7, SOX14, SPATA31C2, SPATA6, SPOCK3, SPTLC2, SRC, SRD5A3, SREK1IP1, SUPT5H, SYNC,
SYNJ1, TAF4B, TAS2R9, TBC1D22A, TBR1, TDRD1, TEX13A, TGIF2, TGM4, TIGD6, TMA7, TNNI3K, TNPO2, TONSL, TP53I3, TRIP6, TRPM1, TTC3, TUBGCP4, UBE3A, ULK4, UPK3A, URB1, VPS35, WARS2,
WDR41, WFDC8, XYLB, YY2, ZBED4, ZBTB44, ZCCHC4, ZKSCAN5, ZNF197, ZNF202, ZNF205-AS1, ZNF227, ZNF280B, ZNF334, ZNF337, ZNF391, ZNF480, ZNF493, ZNF614, ZNF749, ZNF79, ZNF8, ZNF839, ZXDB, ZXDC

Down-regulated or lower (300):
AAGAB, ABCA1, ABHD10, ACAD10, ACTN2, ALG12, ALG6, ALK, ANKMY1, ANKMY2, ANKRD34C, ANO1, APC2, ARFRP1, ARID3A, ARL3, ARMC8, ARSB, ARSD, ASRGL1, ATAD3A, ATG7, ATP6V0A2, ATP6V1D, ATP9A,
BAZ2A, BIK, BTRC, C11orf24, C5AR2, C6orf47, CACNB4, CAMTA1, CAPN2, CARS2, CASK, CAV2, CCDC106, CCR9, CD320, CD3D, CDK17, CENPQ, CFAP70, CFHR2, CHST2, CLSTN3, CMKLR2, CNKSR2, CNOT8,
COA3, CPLX2, CREB3L1, CREM, CSF2, CSTF2, CT62, CUL4A, CXCR6, CYP3A7, CYTH4, DCAF1, DDX23, DDX28, DELEC1, DHRS7, DNMT3B, DOCK10, DRD3, DTX3, DYNC2LI1, DYRK1A, EIF1, ELP4, EMX1,
ENOPH1, ENOX2, ENTPD2, EPB41L4B, EPOR, ESPN, EVA1B, EXOG, EXTL3, F12, FAM186A, FAM66D, FAN1, FGF9, FNBP4, FOXC2, FOXE3, GDF11, GEMIN7, GIPR, GLI1, GLUD2, GNG12, GRB10, GRB14,
GRIK3, GRM1, GSDME, H1-6, HNF4G, HOXB3, HPX, HRH3, HS3ST3B1, HTR6, ICMT, IER3, IFNA6, IFNA8, IFNG, IFNW1, IGH, IGHA1, IGKV1D-8, IL1RAPL1, IL21, IMPG1, IMPG2, INO80D, IPPK,
IRX5, ITGB3, JMJD6, KAT6A, KCNA3, KCNA4, KCNAB3, KCNC1, KCNJ10, KCNJ14, KCNK7, KCNV1, KEL, KIAA1654, KIF18B, KRT36, KRT76, KYAT3, LILRB3, LINC00588, LINC01711, LOC100128640, LOC100130331, LOC100130354, LOC100506571,
LOC79999, LSM12, LSM14A, MAGEA8, MAGEF1, MAGEH1, MAN1B1, MEF2C, MRPL24, MRPL40, MRPS22, MYOD1, MYOG, NACA, NAGLU, NBL1, NCBP3, NCKAP1, NDEL1, NDUFA2, NDUFS2, NEK9, NHERF4, NIN, NLRP2,
NMT1, NOC4L, NOS1, NPPA, NRF1, NRG2, NYX, OGFOD2, OLIG2, OR12D2, OSTF1, OTOF, P2RY10, PBRM1, PCDHA2, PEPD, PGAP4, PGBD5, PHF24, PHYHIP, PIGT, PIK3R4, PIN1, PIWIL1, PLEKHA5,
PMPCA, POLR2I, PRDX2, PRMT8, PRPF18, PRPF38B, PRPF39, PSD, PSMD11, PSMD13, PTGES2, PTPRM, QSER1, RAB28, RAB3B, RASGRF1, RBL1, RBM4, RESF1, RMI1, RNFT1, RPL32, RPLP1, RPS10, RPS18,
RRM1, RRN3, RRP7A, RTCB, SCTR, SELENOT, SERINC1, SH2B1, SH2D2A, SH3BP1, SHOC2, SHPK, SKIC2, SLC11A2, SLC15A1, SLC22A14, SLC25A11, SLC25A14, SLC35B1, SLC4A1, SLC5A4, SLC7A5, SLC9A7, SLCO1B1, SRCAP,
SSX3, ST8SIA5, STMN4, STYK1, SUV39H1, SYNGR4, TAF4, TAS2R8, TBC1D22B, TECPR2, TESPA1, TFDP3, TIAM1, TIMELESS, TIMM8A, TMC7, TMEM121, TMEM183A, TMEM94, TNFRSF14, TP53TG5, TRBC2, TRDMT1, TRIM3, TRIM33,
TROAP, TRPC7, TTLL3, UBAP2L, UBE2I, UBXN2B, UGT8, UQCRQ, USP47, USP53, USP9X, UTP18, VCX2, VDR, VIM, VPS13D, VPS39, WHRN, ZBP1, ZBTB39, ZNF107, ZNF266, ZNF385D, ZNF45, ZNF76
